# MICALL2

Organism: Homo sapiens
Source: Harmonizome dataset LINCS L1000 CMAP CRISPR Knockout Consensus Signatures
Set type: gene perturbation
Association: gene-gene associations by differential expression of gene A following perturbation of gene B
Measurement: gene expression by L1000 assay

MICAL-like 2.  (NCBI Entrez Gene Database, 79778)

Increased expression (250):
SSBP2 CXCL12 CA2 CRYAB PAK1 AKAP8 PROM1 SCGB2A1 ATF3 BEX4 MBD1 CRISP3 PDZK1IP1 QPRT PUF60 PBX3 MAP7 ALDH7A1 SCGB1D2 MGLL ARMCX2 ASRGL1 ATP6V1D SLC2A10 FOXG1
DLK1 TFF1 GSTM3 FOLR1 FABP7 PEG3 IFIT1 SST GPM6B SLC4A4 SRPX RRAGD CPE PITX3 GAS1 FHL1 CCNG1 CHPT1 PADI2 COQ8A SDC2 FLRT3 FBLN5 AZIN1 ANK2
CRABP2 KRT19 BLNK PCSK1N CLCA4 AOC1 SCG5 OXTR DOK5 DEFB1 UGT2B28 GPM6A SPINK1 B3GNT2 SOSTDC1 RCAN1 CHEK2 MAL CLDN8 IFRD2 NREP GABRP YBX3 PDGFRA KLF4
WIPI1 HK2 TICAM1 MYB RAP1GAP2 MAP1LC3B DDX3Y CYBRD1 SGK1 GREM1 NPTX2 ADAMTS5 DEPTOR LEFTY1 DDX11 CLDN3 VNN1 EIF1AY SCUBE2 TNIP1 CLIC5 MMP3 MAN1A1 ETFB LCP1
GAB2 NRCAM SLC2A3 PODXL TSPYL5 CFB AOX1 UBQLN2 AUTS2 RETREG1 LIMK2 TCL1A RUBCNL WIF1 F3 POLR2D HTRA1 ZNF165 PLIN3 SPINT1 PTGER2 DLST TFPI2 OLFML3 HSPA6
MFAP5 DDX21 BAALC EPS8L1 PCOLCE2 CDKN1B KRT15 NUDT9 VLDLR HSPA2 CASP10 CPVL SYBU PABPC4 TENT5A INSM1 NEBL EMX2 GAP43 HERC5 OXA1L ARMCX1 BHLHE41 TXNIP GCG
EDN3 CEP15 DUSP1 GNAS NEU1 GATM BAX TCP1 PNMA8A AHCY CNR1 SLC5A6 RTN2 RET DNTT LY75 FAM107A RASA4 DHRS2 TRPS1 ASS1 MACIR KAZN IMPA2 ACE2
RRAGC EEF1D KRT20 EML1 LGALS4 LMCD1 SEZ6L2 CCN2 IL6ST ABAT CHD7 MICB RHOBTB3 CLTB ADD3 PLK2 NFASC MAN1C1 S100P MX1 FAIM PER1 ATF4 ANXA11 PCLO
SCGB2A2 MT1M KRT23 KLHDC8A ATP1A1 ZC2HC1A PPP1R9A AAMDC CD200 ESRP1 KCNJ16 PDE8B SYNGR3 HLA-B IL1R2 HCRTR1 PCSK1 HSPA8 NFATC3 CHGB HBB GNG5 CREB3L1 ATP1B3 PDZK1
CCL20 PTPRN2 ITGA4 GCA KHDRBS3 OSBPL1A SNCA HMGA1 AZGP1 GALC ID4 COX4I1 GSE1 MPC1 ERAP2 S100A14 CXCL14 PLEKHB1 IMPDH2 LAT2 WASHC4 NR1D2 FAR2 LOC283683 ATP6V1H

Decreased expression (250):
RRAGA, HOPX, TNS3, AMIGO2, JAG1, MET, TGM2, MICAL2, TNFSF10, S100A2, HPGD, GNG10, RXRA, NUSAP1, RIN2, GZMA, PRF1, BRCA1, BCHE, ASPN, DEGS1, LTBP1, SLCO1B3, RAMP1, CTSH,
GCLC, LBH, VEGFA, TNC, ALDH3A1, PTCH1, GZMK, CP, CAV2, MMP9, SORD, AIM2, F2R, CDH3, SPON2, CAV1, CNN3, HMGCS1, SFTPA2, DKK1, CALD1, SCD, ADORA2B, LPAR1, CXCL9,
CD2, ADGRF5, LOXL2, ZDHHC6, SRGN, CCL18, TGFBI, TGFB1I1, IKBKE, PRPF4, SPARCL1, CSRP1, CCL19, ALDH1A3, PLPP1, FADS1, CD163, C1QA, C1QB, CXCL13, TRIM16, TRIM32, COLEC12, CST6, LAIR2,
ADRB2, BGN, GNLY, MAFB, SFTPB, NKG7, ELK3, IL2RB, SLC22A3, CYP2B6, TYROBP, DAPK1, KLRK1, AOPEP, LIMS1, ABCC3, BASP1, PTGDS, ACO1, CST1, KLHDC2, CSRP3, CPA3, CAAP1, DCTN3,
ZNF532, RAPSN, SERPINB9, CD8A, TBC1D2, STK39, ANGEL2, NBL1, ANXA10, TRIB2, CYP26B1, BRD3, TES, HMGB3, TXLNA, FN1, IGFBP1, MID1, SERPINB5, DOCK9, MMP11, SKP2, PMP22, NR0B1, ST6GAL1,
SCD5, HAL, GNAI1, KRT17, PTK2, CYP51A1, CEBPB, PLA2G7, CST7, PGGHG, ACSL5, PDGFC, LHFPL6, GCLM, GBP1, TBL1X, CCL4, GLO1, DNAJA3, FBXW2, SLC7A11, AGR2, SLCO2B1, SFTPC, NDUFB6,
TIMP3, EPHB2, TIMM17A, SNAP25, CST3, RASL12, SRP9, CCR5, FRZB, NDUFB2, TARP, ALDH1B1, UPK1B, WWC3, SIGMAR1, PDIA4, CROCCP2, KANK1, ISCA1, OSBPL10, IFI6, PAGE4, PLCB3, SMOX, XCL1,
ALDH3A2, INHBB, FANCG, GRK5, TMEM14A, SGPL1, BCL2L1, SULF1, ANP32E, AKR1B10, PTGS2, FCER1G, SRC, CAPN2, FIS1, ELOVL5, FAM3C, COL7A1, ITGA3, LTBP2, FBLN1, TMEM204, RACGAP1, NPM3, DPY19L1,
RCL1, ID2, SLC31A1, COL5A1, ITGAV, EPHX1, ZNF586, PANK3, SRD5A1, COL4A5, TOP2A, SLC33A1, ACTL6A, RHOB, MKNK1, MYH11, GPX2, GZMB, APTX, HOXA11, KLHDC10, VSIG4, AHNAK2, SH3BGRL, MELK,
TGFB2, TP63, CXCL10, TMEM165, SRPK1, CYB5A, FUCA1, AKAP8L, CEL, TNFAIP2, GZMH, SNAI2, ITPR3, IER2, METRN, MSMO1, ANOS1, SNCAIP, BPIFA1, THBD, CD46, GRHPR, CEMIP2, TNFRSF9, CRLF1

Link: https://ncbi.nlm.nih.gov/gene/79778
